Organism: Mus musculus (genes given as human orthologs)
Source: ChEA3 benchmark signatures
Content: genes that go up after a single transcription factor is knocked out, knocked down or overexpressed (GEO study)

Genes (250):
ABAT, ABHD14A, ABI2, ACAT2, ADSS2, AGO1, AHI1, ALDOA, ALG2, AMPH, APLP1, ARPC2, ARPC3, ATP5F1B, ATP5F1E, ATP6V1D, B4GALT6, BAG1, BEND6, BHLHE22, C12orf57, CADM1, CALN1, CALY, CAMKV,
CAMLG, CAMTA1, CAT, CCN3, CCT5, CDK8, CFDP1, CFL1, CHGB, CMAS, CNP, CNRIP1, COA3, COPZ1, COX5B, CRMP1, CSDE1, CTXN1, CYB5A, CYC1, DCUN1D4, DDX25, DNAJA2, DNAJC7, DPYSL3,
DTX4, EEF1A1, EEF1A2, EEF2, EIF3F, EIF3I, EIF4G2, EMC2, ERO1A, FAM162A, FAM171B, FEZ1, FKBP1B, FLOT2, FNBP1L, FYN, G3BP2, GARS1, GCSH, GNG4, GPR17, GSTM5, GSTO1, H2BC13, H2BC4,
HCFC1R1, HIGD2A, HMOX2, HNRNPUL1, HPCAL4, IDH1, IDS, IGFBP2, IGSF21, INPP5F, ITFG1, KIFAP3, LY6H, MAGED1, MAGEE1, MARK3, MCTS1, ME1, MORF4L1, MRPS33, MTCH1, MYL12B, NAP1L5, NCAN, NCDN,
NDFIP1, NDUFA13, NDUFA3, NDUFA6, NDUFA7, NDUFB11, NDUFB7, NDUFS2, NDUFS5, NDUFV2, NDUFV3, NECAP1, NEFL, NEFM, NEUROD6, NNAT, NOP10, NPDC1, NREP, NUDT2, OLIG1, OLIG2, PCBP4, PCDHA2, PCDHGA10,
PCYOX1, PGK1, PHPT1, PIP4P2, PITPNA, PKM, PODXL2, PPIA, PPP1CA, PRMT1, PRMT8, PSMC3, PSMC5, PTP4A1, PYGB, RAB6B, RAC3, RACK1, RAP1B, RASL10B, RGS7BP, RHOQ, RNF157, RNF7, RP9,
RPL13, RPL13A, RPL14, RPL18, RPL18A, RPL23, RPL23A, RPL24, RPL26, RPL27A, RPL28, RPL3, RPL35, RPL35A, RPL36A, RPL4, RPL5, RPL6, RPL7, RPLP0, RPLP1, RPN1, RPS11, RPS15, RPS23,
RPS24, RPS27A, RPS5, RPS7, RPS8, RWDD2A, SBK1, SCAMP1, SCARB2, SCG5, SCRN1, SDC3, SDHB, SELENOF, SELENOT, SEPTIN5, SERPINE2, SFXN1, SH3GL3, SHANK3, SHROOM2, SIRT2, SLA, SLC30A9, SLC3A2,
SLC7A5, SNAP47, SNHG11, SNRPD2, SNURF, SNX17, SNX2, SOCS5, SPCS3, SRM, SRP9, SSBP2, SST, STARD3NL, STMN1, STMN3, STUB1, STXBP1, SYN1, TALDO1, TBCA, TBCB, TECR, TKT, TLCD3B,
TMA7, TMEM132A, TMEM230, TMSB10, TRAPPC2, TRIM44, TTC3, TTLL1, TUBA1B, TUBB3, TUBB4A, UBE2D1, UBE2N, UBE2S, UBE3B, UQCC2, USP46, VCP, VKORC1, VPS28, WDR7, YKT6, YWHAH, ZBTB18, ZNHIT1

Experiment: MEF2A KD MOUSE GSE47150 CREEDSID GENE 957 UP
